Gene set: CPD001 MCF7 24H-quinacrine dihydrochloride dihydrate-10.0
Species: Homo sapiens
Database: Enrichr library LINCS L1000 Chem Pert
Set type: genes differentially expressed after treatment with a drug or compound
Resource: https://clue.io/

Up-regulated or higher (145):
- TM9SF2 (transmembrane 9 superfamily member 2)
- RAB3GAP2 (RAB3 GTPase activating non-catalytic protein subunit 2)
- CAPRIN1 (cell cycle associated protein 1)
- BNIP3 (BCL2 interacting protein 3)
- LAMB4 (laminin subunit beta 4)
- FERMT2 (FERM domain containing kindlin 2)
- MIA2 (MIA SH3 domain ER export factor 2)
- TDRD3 (tudor domain containing 3)
- MPP3 (MAGUK p55 scaffold protein 3)
- LOX (lysyl oxidase)
- OGT (O-linked N-acetylglucosamine (GlcNAc) transferase)
- PIGF (phosphatidylinositol glycan anchor biosynthesis class F)
- PIP4K2A (phosphatidylinositol-5-phosphate 4-kinase type 2 alpha)
- INPP5D (inositol polyphosphate-5-phosphatase D)
- LGR4 (leucine rich repeat containing G protein-coupled receptor 4)
- GULP1 (GULP PTB domain containing engulfment adaptor 1)
- OGFRL1 (opioid growth factor receptor like 1)
- TMT1A (thiol methyltransferase 1A)
- KDM4A (lysine demethylase 4A)
- HTR5A (5-hydroxytryptamine receptor 5A)
- SH3BP5 (SH3 domain binding protein 5)
- USP15 (ubiquitin specific peptidase 15)
- ASAP2 (ArfGAP with SH3 domain, ankyrin repeat and PH domain 2)
- FOXC2 (forkhead box C2)
- PTMA (prothymosin alpha)
- IL16 (interleukin 16)
- NUP214 (nucleoporin 214)
- GOLGA2 (golgin A2)
- HSPA1L (heat shock protein family A (Hsp70) member 1 like)
- NR3C1 (nuclear receptor subfamily 3 group C member 1)
- NPR1 (natriuretic peptide receptor 1)
- SCYL3 (SCY1 like pseudokinase 3)
- CDC20 (cell division cycle 20)
- PLCE1 (phospholipase C epsilon 1)
- PPIA (peptidylprolyl isomerase A)
- NPR2 (natriuretic peptide receptor 2)
- IFT122 (intraflagellar transport 122)
- NPAS2 (neuronal PAS domain protein 2)
- OPRM1 (opioid receptor mu 1)
- ATOSB (atos homolog B)
- PAX4 (paired box 4)
- ATXN10 (ataxin 10)
- CTSB (cathepsin B)
- TAPBPL (TAP binding protein like)
- ACSF2 (acyl-CoA synthetase family member 2)
- ADRA1A (adrenoceptor alpha 1A)
- AKR1A1 (aldo-keto reductase family 1 member A1)
- RAD50 (RAD50 double strand break repair protein)
- NR0B2 (nuclear receptor subfamily 0 group B member 2)
- COPZ1 (coat protein complex I subunit zeta 1)
- SLC29A1 (solute carrier family 29 member 1 (Augustine blood group))
- IFNW1 (interferon omega 1)
- PRR14 (proline rich 14)
- CMAS (cytidine monophosphate N-acetylneuraminic acid synthetase)
- BBS4 (Bardet-Biedl syndrome 4)
- ZNF83 (zinc finger protein 83)
- LIMCH1 (LIM and calponin homology domains 1)
- GRK6 (G protein-coupled receptor kinase 6)
- WFDC8 (WAP four-disulfide core domain 8)
- HUS1 (HUS1 checkpoint clamp component)
- SLC26A1 (solute carrier family 26 member 1)
- NR0B1 (nuclear receptor subfamily 0 group B member 1)
- TMEM59L (transmembrane protein 59 like)
- ULK2 (unc-51 like autophagy activating kinase 2)
- FBXO24 (F-box protein 24)
- KCNJ12 (potassium inwardly rectifying channel subfamily J member 12)
- PLEKHH3 (pleckstrin homology, MyTH4 and FERM domain containing H3)
- CEP76 (centrosomal protein 76)
- ZKSCAN5 (zinc finger with KRAB and SCAN domains 5)
- PSMB5 (proteasome 20S subunit beta 5)
- ITPR1 (inositol 1,4,5-trisphosphate receptor type 1)
- CTRB2 (chymotrypsinogen B2)
- PPP2R5D (protein phosphatase 2 regulatory subunit B'delta)
- GADD45B (growth arrest and DNA damage inducible beta)
- CLEC1B (C-type lectin domain family 1 member B)
- CCKAR (cholecystokinin A receptor)
- PLCB3 (phospholipase C beta 3)
- IL21R (interleukin 21 receptor)
- PLXNB2 (plexin B2)
- PTGES (prostaglandin E synthase)
- PPFIBP2 (PPFIB scaffold protein 2)
- NTRK2 (neurotrophic receptor tyrosine kinase 2)
- PIP (prolactin induced protein)
- ETV2 (ETS variant transcription factor 2)
- HIC2 (HIC ZBTB transcriptional repressor 2)
- GNL3L (G protein nucleolar 3 like)
- ATXN2L (ataxin 2 like)
- HTR3A (5-hydroxytryptamine receptor 3A)
- DNAI2 (dynein axonemal intermediate chain 2)
- ARHGAP22 (Rho GTPase activating protein 22)
- ALDOA (aldolase, fructose-bisphosphate A)
- PRKX (protein kinase cAMP-dependent X-linked catalytic subunit)
- APEH (acylaminoacyl-peptide hydrolase)
- NR4A2 (nuclear receptor subfamily 4 group A member 2)
- ARHGAP19 (Rho GTPase activating protein 19)
- DR1 (down-regulator of transcription 1)
- DCTD (dCMP deaminase)
- PRPF18 (pre-mRNA processing factor 18)
- CEP68 (centrosomal protein 68)
- IGKC (immunoglobulin kappa constant)
- HSPA13 (heat shock protein family A (Hsp70) member 13)
- ARHGEF10 (Rho guanine nucleotide exchange factor 10)
- SHTN1 (shootin 1)
- CLU (clusterin)
- MVB12B (multivesicular body subunit 12B)
- CLN8 (CLN8 transmembrane ER and ERGIC protein)
- CAPZA2 (capping actin protein of muscle Z-line subunit alpha 2)
- LMO4 (LIM domain only 4)
- AASS (aminoadipate-semialdehyde synthase)
- NPTN (neuroplastin)
- ESR1 (estrogen receptor 1)
- FZD3 (frizzled class receptor 3)
- DNM1L (dynamin 1L)
- PTPRO (protein tyrosine phosphatase receptor type O)
- COLGALT2 (collagen beta(1-O)galactosyltransferase 2)
- KCNK5 (potassium two pore domain channel subfamily K member 5)
- KNL1 (kinetochore scaffold 1)
- GSAP (gamma-secretase activating protein)
- TJAP1 (tight junction associated protein 1)
- TBX10 (T-box transcription factor 10)
- MPZL1 (myelin protein zero like 1)
- DTX2 (deltex E3 ubiquitin ligase 2)
- APOA1 (apolipoprotein A1)
- L1CAM (L1 cell adhesion molecule)
- HMOX1 (heme oxygenase 1)
- ENSA (endosulfine alpha)
- NRXN3 (neurexin 3)
- TCP11L1 (t-complex 11 like 1)
- MTMR1 (myotubularin related protein 1)
- CPD (carboxypeptidase D)
- IQGAP1 (IQ motif containing GTPase activating protein 1)
- ACTG1 (actin gamma 1)
- ITGA2B (integrin subunit alpha 2b)
- PNP (purine nucleoside phosphorylase)
- DCAF11 (DDB1 and CUL4 associated factor 11)
- CYLD (CYLD lysine 63 deubiquitinase)
- CCDC30 (coiled-coil domain containing 30)
- CYP1A2 (cytochrome P450 family 1 subfamily A member 2)
- IFNGR1 (interferon gamma receptor 1)
- AKIRIN2-AS1
- LIG3 (DNA ligase 3)
- RREB1 (ras responsive element binding protein 1)
- BAP1 (BRCA1 associated deubiquitinase 1)
- DYRK1B (dual specificity tyrosine phosphorylation regulated kinase 1B)
- AURKA (aurora kinase A)

Down-regulated or lower (172):
AASDHPPT ABCD1 ABLIM1 ACTN4 ADAM22 ADAM5 ADCY1 ADCY2 ADRB2 AGK AGXT AKAP13 ALAD AMBRA1 AMH ANKHD1 ANKRD2 ANXA2 APOC2 ARF1 ARF5 ARHGAP15 ARHGAP35 ARID5A ARIH2
ARL1 ARPP19 ARRB2 ASB1 ASMT ASRGL1 ASTN1 ATG2B ATP2A3 ATP2C1 ATP6V1D ATP9A BABAM2 BEND5 BMAL1 BUB1 C2CD2 CALR CAPN2 CAPRIN1 CCDC33 CCL5 CD47 CD55 CD7
CD84 CD86 CDC14A CDC25A CDK1 CDK14 CDKL5 CENPN CEP57 CES3 CHD3 CHI3L1 CHI3L2 CLTCL1 CNTN2 COASY COBLL1 CPA4 CRB1 CRLF2 CROCC CRYBB1 CSNK1G1 CSTF1 CYB561D2
CYB5B CYP1A1 DAXX DBT DCAKD DDX19A DEGS1 DGKA DNAH17 DNAJC4 DOCK5 DSP DUSP3 EEF1D EHMT1 EIF1 EIF4EBP1 ELF5 ELK4 EMC9 EML3 EPO ETV4 EVA1B EXTL1
EXTL3 FAM216A FAXDC2 FBRS FGFR2 FLNB FLOT1 FN1 FPR1 GABRA4 GABRE GART GFI1B GHRHR GLOD4 GNB3 GNPDA1 GOLGA7 GPRC5B GREM2 H2BC5 HADHB HAMP HGF HGFAC
HIKESHI ILRUN INPP1 IPO13 JADE2 KIF14 KIFBP LINC01558 MACF1 MNAT1 MYL9 NELFB NUSAP1 OXCT1 PGRMC1 PIN1 PIP4K2B PPP1R13B PRKACA PSME2 QTMAN RAB3A RAI14 RBM15B RETREG2
RRN3 RTL10 RXYLT1 SATB1 SNCA SOCS2 ST3GAL5 STAT5B STXBP2 THAP11 TIMM10B TIMM17B TNIP1 TPD52L2 TRIB1 TSPAN4 UBE3B UBE3C VCAN YJU2 ZC2HC1C ZNF274
